Organism: Homo sapiens
Source: Harmonizome dataset DeepCoverMOA Drug Mechanisms of Action
Set type: drug perturbation
Association: gene-small molecule associations by differential expression of gene following small molecule perturbation
Measurement: protein expression by mass spectrometry

High expression (99):
HMCN1, CPA4, FSTL3, SGO2, IGFBP6, KIF20A, F10, SMTN, CLU, NPDC1, TNFRSF12A, ITM2B, BIRC5, HBA1, KIFC1, JUN, IGFBP2, IFFO1, FHIT, RNF149, ANLN, TIMP2, CCN1, CDT1, GTSE1,
C6orf62, PRG4, COL14A1, KIF18A, CILP2, FN1, F5, CENPF, CDCA8, PLEKHN1, F3, TACC3, F2, QSOX1, AURKA, DKK1, CCDC158, CCNB1, IGFBP3, APOE, TIMP3, CHSY3, NF1, PRC1, VTN,
KIF23, TMOD2, STC2, CCN2, ATF3, TPX2, INCENP, TDG, RGN, CST6, CST3, TIMP1, UBE2S, CPN1, RNASE4, GAS2L3, ARHGEF28, PLEK, INHBA, BRD9, CENPE, PLK1, SEMA7A, ADPRHL1, ZNF114,
PIMREG, SPINT2, IGFBP5, PPP1R2, SERPINE1, SHCBP1, COL12A1, TNFRSF10D, PSAP, ZNF669, AZGP1, ARHGAP19, HSBP1, KIF11, DLGAP5, TK1, ANKRD36C, ZNF236, HJURP, CRYBG2, C15orf61, SHQ1, HSPA8, TAGLN

Low expression (100):
- ZNF22 (zinc finger protein 22)
- ZNF580 (zinc finger protein 580)
- PDCD4 (programmed cell death 4)
- MIEF2 (mitochondrial elongation factor 2)
- SOX4 (SRY-box transcription factor 4)
- PHF1 (PHD finger protein 1)
- SAXO6 (stabilizer of axonemal microtubules 6)
- TOX2 (TOX high mobility group box family member 2)
- PALB2 (partner and localizer of BRCA2)
- ATF6 (activating transcription factor 6)
- MEF2A (myocyte enhancer factor 2A)
- CCDC170 (coiled-coil domain containing 170)
- MAPKBP1 (mitogen-activated protein kinase binding protein 1)
- SLC45A4 (solute carrier family 45 member 4)
- DUSP7 (dual specificity phosphatase 7)
- CCNF (cyclin F)
- NEK2 (NIMA related kinase 2)
- CCDC71 (coiled-coil domain containing 71)
- ZNF518A (zinc finger protein 518A)
- MKNK2 (MAPK interacting serine/threonine kinase 2)
- IER2 (immediate early response 2)
- TCOF1 (treacle ribosome biogenesis factor 1)
- VHL (von Hippel-Lindau tumor suppressor)
- PPP1R14B (protein phosphatase 1 regulatory inhibitor subunit 14B)
- CKAP2L (cytoskeleton associated protein 2L)
- NR1D1 (nuclear receptor subfamily 1 group D member 1)
- RRP36 (ribosomal RNA processing 36)
- LIMCH1 (LIM and calponin homology domains 1)
- ZNF664 (zinc finger protein 664)
- CHD6 (chromodomain helicase DNA binding protein 6)
- ZNF771 (zinc finger protein 771)
- SLC25A28 (solute carrier family 25 member 28)
- RASSF3 (Ras association domain family member 3)
- PPRC1 (PPARG related coactivator 1)
- ONECUT2 (one cut homeobox 2)
- TGIF1 (TGFB induced factor homeobox 1)
- NOVA2 (NOVA alternative splicing regulator 2)
- ZNF768 (zinc finger protein 768)
- DDX52 (DExD-box helicase 52)
- DIXDC1 (DIX domain containing 1)
- TRIB1 (tribbles pseudokinase 1)
- SINHCAF (SIN3-HDAC complex associated factor)
- RARG (retinoic acid receptor gamma)
- PDE4A (phosphodiesterase 4A)
- FZD7 (frizzled class receptor 7)
- UTP11 (UTP11 small subunit processome component)
- RGPD8 (RANBP2 like and GRIP domain containing 8)
- ZNF317 (zinc finger protein 317)
- RHOBTB3 (Rho related BTB domain containing 3)
- CLSPN (claspin)
- ATAD2 (ATPase family AAA domain containing 2)
- THAP1 (THAP domain containing 1)
- ZNF791 (zinc finger protein 791)
- OTX1 (orthodenticle homeobox 1)
- S100PBP (S100P binding protein)
- HMGCR (3-hydroxy-3-methylglutaryl-CoA reductase)
- CCNE2 (cyclin E2)
- ATP23 (ATP23 metallopeptidase and ATP synthase assembly factor homolog)
- ESCO2 (establishment of sister chromatid cohesion N-acetyltransferase 2)
- ALKBH5 (alkB homolog 5, RNA demethylase)
- ZNF567 (zinc finger protein 567)
- ZNF496 (zinc finger protein 496)
- REST (RE1 silencing transcription factor)
- SPICE1 (spindle and centriole associated protein 1)
- PTBP1 (polypyrimidine tract binding protein 1)
- ZNF436 (zinc finger protein 436)
- ELF3 (E74 like ETS transcription factor 3)
- CDC42EP1 (CDC42 effector protein 1)
- FBXO33 (F-box protein 33)
- ZNF805 (zinc finger protein 805)
- SLC16A6 (solute carrier family 16 member 6)
- PDP2 (pyruvate dehydrogenase phosphatase catalytic subunit 2)
- CFAP57 (cilia and flagella associated protein 57)
- ZNF770 (zinc finger protein 770)
- EHBP1 (EH domain binding protein 1)
- KMT5B (lysine methyltransferase 5B)
- HOXA9 (homeobox A9)
- FAM204A (family with sequence similarity 204 member A)
- SAMTOR (S-adenosylmethionine sensor upstream of mTORC1)
- THAP4 (THAP domain containing 4)
- ZDHHC5 (zDHHC palmitoyltransferase 5)
- ARL6IP6 (ARF like GTPase 6 interacting protein 6)
- CHTOP (chromatin target of PRMT1)
- CEP78 (centrosomal protein 78)
- APEX2 (apurinic/apyrimidinic endodeoxyribonuclease 2)
- WDR46 (WD repeat domain 46)
- H3-3A (H3.3 histone A)
- CCDC137 (coiled-coil domain containing 137)
- ATF6B (activating transcription factor 6 beta)
- PDCD11 (programmed cell death 11)
- SMIM19 (small integral membrane protein 19)
- MTUS1 (microtubule associated scaffold protein 1)
- FNIP1 (folliculin interacting protein 1)
- BMS1 (BMS1 ribosome biogenesis factor)
- RAB11A (RAB11A, member RAS oncogene family)
- ATF7 (activating transcription factor 7)
- DDX49 (DEAD-box helicase 49)
- TFAP4 (transcription factor AP-4)
- SP110 (SP110 nuclear body protein)
- HACD1 (3-hydroxyacyl-CoA dehydratase 1)

Gene set: AXL1717
Link: https://pubchem.ncbi.nlm.nih.gov/compound/72435
